Set: BC-95-MO06_1uM
Species: Homo sapiens
Database: Harmonizome dataset NIBR DRUG-seq U2OS MoA Box Gene Expression Profiles
Description: Dose=1uM, Indomethacin, Cyclooxygenase-1 Inhibitors;Cyclooxygenase-3 Inhibitors;Cyclooxygenase-2 Inhibitors;Non-Steroidal Antiinflammatory Drugs targeting PTGER2, PTGS1, PTGS2, SC5D (Novartis, 3715)
Link: https://pubchem.ncbi.nlm.nih.gov/compound/3715
Set type: drug perturbation
Association: gene-drug perturbation associations by differential expression of gene following drug perturbation
Measurement: gene expression by RNA-seq

Increased expression (1):
- BUD31 (BUD31 spliceosome associated protein)
